# Sonidegib_NCI-H1573

Organism: Homo sapiens
Source: Harmonizome dataset Tahoe Therapeutics Tahoe 100M Perturbation Atlas
Set type: drug perturbation
Association: gene-drug perturbation associations by differential expression of gene following drug perturbation
Measurement: gene expression by RNA-seq

Sonidegib perturbation in NCI-H1573 cell line (Tahoe Therapeutics)

Increased expression (100):
- GAPDH (glyceraldehyde-3-phosphate dehydrogenase)
- ERO1A (endoplasmic reticulum oxidoreductase 1 alpha)
- LOC112694756 (uncharaterized LOC112694756)
- TXNRD1 (thioredoxin reductase 1)
- NAMPT (nicotinamide phosphoribosyltransferase)
- MKI67 (marker of proliferation Ki-67)
- FAM13A (family with sequence similarity 13 member A)
- ARRDC3 (arrestin domain containing 3)
- SLTM (SAFB like transcription modulator)
- PLEC (plectin)
- UBC (ubiquitin C)
- NGLY1 (N-glycanase 1)
- LDHA (lactate dehydrogenase A)
- CES1 (carboxylesterase 1)
- GCLC (glutamate-cysteine ligase catalytic subunit)
- PCBP2 (poly(rC) binding protein 2)
- NR3C1 (nuclear receptor subfamily 3 group C member 1)
- HSP90AB1 (heat shock protein 90 alpha family class B member 1)
- RPS3 (ribosomal protein S3)
- ADAM9 (ADAM metallopeptidase domain 9)
- ANKRD12 (ankyrin repeat domain 12)
- TSC22D2 (TSC22 domain family member 2)
- RBPJ (recombination signal binding protein for immunoglobulin kappa J region)
- HOOK2 (hook microtubule tethering protein 2)
- KTN1 (kinectin 1)
- CYP24A1 (cytochrome P450 family 24 subfamily A member 1)
- RPL3 (ribosomal protein L3)
- SPAG9 (sperm associated antigen 9)
- MYH9 (myosin heavy chain 9)
- RUNX1 (RUNX family transcription factor 1)
- NDRG1 (N-myc downstream regulated 1)
- P4HA1 (prolyl 4-hydroxylase subunit alpha 1)
- ZNF292 (zinc finger protein 292)
- CSNK1E (casein kinase 1 epsilon)
- MSN (moesin)
- CDCP1 (CUB domain containing protein 1)
- XRN2 (5'-3' exoribonuclease 2)
- PABPC1 (poly(A) binding protein cytoplasmic 1)
- OGA (O-GlcNAcase)
- ADGRF1 (adhesion G protein-coupled receptor F1)
- GNPDA1 (glucosamine-6-phosphate deaminase 1)
- ARL6IP1 (ARL6 interacting reticulophagy regulator 1)
- SEMA4B (semaphorin 4B)
- PRRC2C (proline rich coiled-coil 2C)
- TPD52 (tumor protein D52)
- PPP6R3 (protein phosphatase 6 regulatory subunit 3)
- ENO1 (enolase 1)
- RNF19A (ring finger protein 19A, RBR E3 ubiquitin protein ligase)
- HDLBP (high density lipoprotein binding protein)
- MYO1B (myosin IB)
- SPTBN1 (spectrin beta, non-erythrocytic 1)
- DDIT4 (DNA damage inducible transcript 4)
- UBE2D3 (ubiquitin conjugating enzyme E2 D3)
- ETS1 (ETS proto-oncogene 1, transcription factor)
- RICTOR (RPTOR independent companion of MTOR complex 2)
- TOP1 (DNA topoisomerase I)
- HSPA8 (heat shock protein family A (Hsp70) member 8)
- GSK3B (glycogen synthase kinase 3 beta)
- UBR5 (ubiquitin protein ligase E3 component n-recognin 5)
- CEMIP (cell migration inducing hyaluronidase 1)
- CKAP2 (cytoskeleton associated protein 2)
- YBX3 (Y-box binding protein 3)
- LAMB3 (laminin subunit beta 3)
- PGK1 (phosphoglycerate kinase 1)
- CTTN (cortactin)
- ANGPTL4 (angiopoietin like 4)
- OSMR (oncostatin M receptor)
- EIF4A1 (eukaryotic translation initiation factor 4A1)
- ITGA2 (integrin subunit alpha 2)
- EP300 (EP300 lysine acetyltransferase)
- SLC5A3 (solute carrier family 5 member 3)
- RALGAPA2 (Ral GTPase activating protein catalytic subunit alpha 2)
- TOP2A (DNA topoisomerase II alpha)
- SON (SON DNA and RNA binding protein)
- SOD2 (superoxide dismutase 2)
- H1-0 (H1.0 linker histone)
- MT2A (metallothionein 2A)
- KLC1 (kinesin light chain 1)
- HELZ (helicase with zinc finger)
- USP34 (ubiquitin specific peptidase 34)
- SQOR (sulfide quinone oxidoreductase)
- RTN4 (reticulon 4)
- TMEM165 (transmembrane protein 165)
- CAMTA1 (calmodulin binding transcription activator 1)
- HUWE1 (HECT, UBA and WWE domain containing E3 ubiquitin protein ligase 1)
- NFKBIA (NFKB inhibitor alpha)
- ZC3H11A (zinc finger CCCH-type containing 11A)
- CUL3 (cullin 3)
- DDX17 (DEAD-box helicase 17)
- TRIP12 (thyroid hormone receptor interactor 12)
- TPI1 (triosephosphate isomerase 1)
- EEF2 (eukaryotic translation elongation factor 2)
- ITSN2 (intersectin 2)
- EIF4A2 (eukaryotic translation initiation factor 4A2)
- ANO6 (anoctamin 6)
- SMAD3 (SMAD family member 3)
- ELL2 (elongation factor for RNA polymerase II 2)
- PPP1CB (protein phosphatase 1 catalytic subunit beta)
- LANCL2 (LanC like glutathione S-transferase 2)
- ATP13A3 (ATPase 13A3)

Decreased expression (100):
PTPRM, TMSB10, THSD4, ASPH, PTMA, EGFR, PDE4D, ACTG1, HSP90B1, EGR1, CEACAM6, ARIH1, CD55, PITPNC1, RPL35A, INTS6, CEACAM5, TPT1, AGAP1, LPP, CUX1, HERC4, TPM4, ATP1B1, HMGA1,
HSPA5, PATJ, PRKCA, VCL, ZSWIM6, SHANK2, RPLP1, ATP1B3, IGFBP5, GNAS, SVIL, MAML3, CXCL8, KPNB1, FBXO11, HLA-B, EHBP1, HOMER1, EFNA5, IFI6, PDLIM5, CATSPERB, MYO1E, CMIP, RPL31,
MBNL1, TANC2, IGFBP3, CST3, SRGAP1, RPS29, SMIM14, CCSER1, SCEL, NAALADL2, LARP1B, BIRC3, AP1S3, RABGAP1L, NHS, GOSR2, BPTF, PCED1B, SP100, TNS3, MAML2, GPRC5A, IMMP2L, ZNF609, FUS,
EXOC6B, CAPZA2, GNB1, RIN2, EIF5B, HM13, RPS25, LRRC23, RPL9, PM20D1, GOLGB1, MYL12A, CTBP2, SH3D19, RPLP2, RPL37A, AKR1C1, LGALS12, SPDYA, MBNL2, AEBP2, KAT6B, RIMS2, SLC7A11, SUMF1
